Gene list: GGTI-297
Species: Homo sapiens
Database: Enrichr library LINCS L1000 Chem Pert Consensus Sigs
Set type: genes differentially expressed after treatment with a drug or compound
Resource: https://maayanlab.cloud/sigcom-lincs/#/Download

Up-regulated or higher (244):
MAP7, MGAM, CP, RCAN2, RBKS, MGP, CHST7, UPP1, TPSAB1, PCOLCE2, CSTB, CHI3L1, AHCY, GNAL, ATP8B1, NFKBIB, PDZD2, GGA3, BANP, PFKL, FBXW12, IFI6, PCCA, MLC1, ADAMTS1,
CACNA2D2, CD52, ADIRF, PEPD, GSTA4, PCP4, ANK2, ZNF721, DCLK1, EML3, ITM2A, CD244, CAMLG, CAPN3, S100A9, ANXA6, TBCB, KIAA0753, BOLA1, TYRP1, ABCC4, EFEMP1, TIMM9, EGR1, DUSP2,
TMEM134, LDHB, BIN1, MN1, NDRG1, GUCY1A1, TEX30, SPINK2, CLEC3B, FSTL1, SPART, EMP1, IL13RA2, FOXO1, HPRT1, PTPN13, SPAG16, GYG1, IL2RG, CRBN, OXTR, ARAP2, SLC75A1, CTSV, FOXJ3,
ZNF593, POSTN, ARHGAP6, NUP85, CD84, PLS3, SRPX2, MAOA, ENPEP, ZNF160, DKK1, NKG7, IFITM1, STK10, STK26, HOPX, NUDT11, SCAND1, EXOSC8, ST3GAL5, MICAL2, WASF2, PAM16, S100A10, TNFAIP6,
CDC20, GOLGA7, BRD4, GUCY1B1, CEBPD, ALPK1, NRIP3, TMEM47, TRAPPC6A, SPRY2, PTX3, ME2, HOXD1, POLR2I, HAUS2, ADAMTS5, IMPA1, AIMP2, ADD3, AKR7A2, PUDP, CEACAM5, PTGS2, STUB1, ERG,
S100A8, PELI2, P2RX5, CD58, MCTP1, ACAA2, PLAGL1, TCFL5, IGF2BP2, PI3, HMGN3, RHOC, GZMH, PRF1, CLIC1, SLA, IL17RB, CEACAM6, ABHD17A, RYR3, CHRDL1, RRAS2, COMMD8, ADGRE5, TFPI2,
EPHA4, CD34, PRKCB, CCND2, HPGD, FGGY, LYRM4, CPNE1, PTGDS, PAPSS2, SMARCD2, GPM6B, KCNE4, PLBD1, TSPAN6, CST7, MMP9, SUV39H1, PLAAT3, IL1B, AHNAK2, TIMM17B, SKAP2, GGH, PTPRCAP,
PUF60, VWF, LACTB2, RGS16, PLEKHF1, TSPYL5, CELF2, NAMPT, TAOK1, TPSB2, FGF13, LRRC17, CPA3, AREG, PRODH, TMEM147, ABCA8, SNRPD2, PRR5, PSMD8, DMD, SLPI, KRT5, ELOVL1, MXRA7,
GALNT11, NPRL2, SIRT3, NTS, RNASE1, HERC5, CHST2, SERPINI1, TSPO, VPS4B, CD63, RAB32, NEDD4, HEBP1, THBS4, BBOX1, SMC1A, CXCL14, BNC2, ZBTB16, MNAT1, RPN2, AGTR1, CCL4, GPN1,
GTPBP8, NCK1, HSD11B1, PLSCR1, PCDH9, LGALS1, IFI27, GLB1L2, NPY1R, CREB5, NRN1, KLF2, GMFG, FPR1, ERGIC3, UPK1A, DNAJA3, PHF20, CTSW

Down-regulated or lower (248):
ACSL3, ADA2, AKR1B10, AKR1C3, ALAD, ALB, ALCAM, ALDH1A1, ALDH2, ANTXR1, APOH, ARID4B, ASCL1, ATP6V0E2, ATP9A, BAD, BASP1, BIK, BRINP3, C3, CA2, CADM1, CAMK2N1, CAMTA1, CANX,
CAPG, CASK, CASP10, CCN2, CCNB1, CD1E, CD40, CDCP1, CDK6, CEMIP, CEMIP2, CEP170, CES2, CFH, CFTR, CHGB, CKB, CLIP2, COL10A1, COL15A1, COL4A2, COL4A5, COL8A1, COQ8A, CPB2,
CRYBG1, CS, CSGALNACT1, CTSH, CTSZ, CXCL10, CXCL11, CXCL9, CXCR4, CYP3A5, DACT1, DDX3Y, DEFB1, DHRS3, DIO1, DLD, DNAJA1, DNAJC6, DNMBP, DNMT1, DSP, EIF4G1, EIF5A, ENOPH1, EPS8L2,
ESRRG, ETV1, EXOSC4, FABP1, FABP6, FBLN1, FHOD3, FLNB, FOXF1, FUT9, GAL, GCG, GCLM, GHR, GNA11, GOLT1B, GPD1L, GREM1, GSPT1, HACD3, HBB, HERPUD1, HMGA1, HMGCS2, HMOX1,
HNMT, HOXB6, HSD11B2, ID3, IGF2BP3, IGFBP1, IGFBP5, INSL5, IRF8, ITGA6, ITIH2, JCHAIN, KCND2, KCNH2, KCNK3, KCNN4, KCTD14, KDELR1, KDM5D, KLK11, KRT18, KRT7, KRT8, L1CAM, LAMB1,
LASP1, LEF1, LGALS2, LGALS3BP, LRRC15, LYZ, MAB21L2, MAP3K1, MAPK13, MARCKS, MDK, MED1, MEN1, MLXIP, MMP11, MSMB, MUC16, MUC4, MUC5B, MXRA5, MYO10, NAAA, NAT1, NCAN, NELL2,
NEO1, NF1, NINJ1, NKX3-1, NLRP2, NR2F1, NR4A2, NREP, NT5E, NVL, ODAM, ORC1, OXA1L, PAH, PAK6, PAWR, PCNA, PDCD4, PIP, PIP4K2B, PITX1, PLA2G2A, PLAU, PLCL2, PLK2,
POGK, PRDX2, PRG2, PRKAR2B, PRKCA, PRR4, PTGES3, PTP4A1, PTPRO, RAB11FIP1, RAI14, RAI2, RALGPS1, RARRES2, RELN, RGCC, RNASET2, RNFT2, ROGDI, RPS4Y1, SCARB2, SCD, SCG3, SCNN1A, SCYL2,
SERPINA3, SERPINA5, SERPINB9, SEZ6L2, SH2B3, SH3BP4, SHC1, SHTN1, SIK1, SLC17A6, SLC2A4RG, SLC6A8, SLC7A1, SLC7A6, SMYD2, SNX7, SORBS2, SPTBN1, SRSF1, SSX1, STAP1, STATH, STC1, STMN2, TARBP1,
TBC1D9, TBX3, TF, TGFBI, TGM2, TMC5, TMPRSS3, TNFRSF17, TOP2A, TOX3, TPD52, TSPAN1, TTC3, TUBB2A, TUBG1, UBQLN2, UCP2, VEGFC, WFDC1, WFDC2, ZBTB18, ZEB1, ZNF804A
